Organism: Homo sapiens
Source: KEA3, kinase perturbations GEO library
Content: genes that change after a single kinase is perturbed (GEO study)

Genes (358):
ABAT, ABHD3, ABLIM3, ACADSB, ACOX2, ADIPOQ, ADIRF, AFF3, AFP, AGR2, AHNAK, AKIP1, ALDH3B2, AMIGO2, ANO1, ANXA9, APOBEC3F, APOD, APOLD1, AREG, ASCL1, ASPN, ATP2A3, ATXN8OS, AZGP1,
BBS7, BCAR3, BCAS1, BCAS4, BDKRB2, BET1L, BIK, BLVRA, BMERB1, BMPR1B, BST2, BTF3P11, C3, C3orf52, C4A, CA12, CAMK2N1, CANT1, CARTPT, CBX7, CCDC69, CCND1, CDC50B, CEACAM6, CERS4,
CES1, CFB, CFD, CHAD, CHP1, CHST15, CLDN3, CLDN7, CLGN, CLSTN2, CNTN5, COL3A1, COL6A3, COMMD10, COMP, CORO2A, COX6C, COX7A1, CPB1, CPE, CRIP1, CRIP2, CRISP3, CST1, CST2,
CST3, CXCL12, CXCL14, CYAT1, CYB5A, CYP20A1, CYP2B7P, CYP4B1, DBNDD2, DCN, DCPH1, DGAT1, DIXDC1, DNAJC1, DNAJC12, DNALI1, DPT, DRC8, DUSP4, DUSP5, EAF2, ECE1, ECI1, EEF1A2, EFEMP1,
EFHC1, EFHD1, EIF4EBP3, ELAPOR1, ELMO1, EMC9, ENO2, ENPP1, EPB41L3, EPYC, ESR1, F3, FAM174B, FBP1, FCGRT, FEM1C, FGFR3, FGFR4, FLNB, FOXA1, FRS2, FUT8, FXYD3, GALNT10, GALNT7,
GAMT, GASK1B, GATA3, GFRA1, GJA1, GJA8, GNA14, GPD1L, GPER1, GPRC5A, GREB1, GSTM3, GSTT1, GUCY2C, GUCY2D, GUSBP15, H2AJ, HACD3, HDGFL3, HLA-DQA1, HMGCS2, HOXB2, HOXC6, HSPA2, HSPB1,
HSPB8, IGF1R, IGF2, IGFBP2, IGFBP4, IGFBP5, IGFBP6, IGHA2, IGHG2, IGHG3, IGHG4, IGHV3-48, IGHV4-59, IGK, IGKC, IGKV1OR2-108, IGKV3-20, IGKV3D-15, IGKV4-1, IGLL3P, IGLV1-40, IGLV1-44, IGLV2-23, IK, IL33,
IL6ST, INPP4B, INPP5J, INSM1, IQCH, IRS1, ITGA3, JCHAIN, JMJD7, KCNE4, KCNK15, KIAA0040, KITLG, KLF4, KRT18, KRT19, LASP1, LIMS3, LOC100127886, LOC100133862, LOC100290036, LOC100510678, LRIG1, LTF, LUM,
MAGED2, MAOA, MAP9, MAPT, METRN, MFAP5, MISP, MLIP, MLPH, MMP10, MOCS2, MPDU1, MREG, MSMO1, MT1HL1, MTUS1, MUC1, MYL9, MZB1, NAT1, NGRN, NHERF1, NLGN3, NLRP2, NME3,
NPY1R, NRIP1, NUDT18, NUP62CL, OCM2, OLFM1, OR1D5, OSR2, P2RY2, P3H4, PAFAH1B3, PCDH12, PCK1, PCYOX1, PDGFRB, PDLIM1, PDZD8, PDZK1, PEG10, PEX11A, PGP, PGR, PINLYP, PIP, PLA2G2A,
PLAAT4, PLAT, PLEKHF2, PLIN1, PLK2, PLS1, PMP22, PNPLA4, PP14571, PPP1R3C, PRKAR2B, PRSS23, PTPRG, RAB4B, RAI2, RAMP1, RDH5, REPS2, RET, RETREG1, RGS13, RHOB, RHOH, RNASE4, RNF170,
RTN1, SCCPDH, SCD, SCGB1D2, SCGB2A1, SCGB2A2, SCRN1, SCUBE2, SELE, SEMA3C, SERPINA3, SERPINA5, SERPINA6, SERPINF1, SERPINI1, SEZ6L2, SGK3, SH3D19, SIAH2, SIDT1, SLC16A6, SLC19A2, SLC1A1, SLC1A4, SLC27A2,
SLC2A10, SLC38A1, SLC39A6, SLC44A4, SLC46A3, SLC7A2, SLC7A8, SLCO3A1, SMA4, SNX24, SPARC, SPDEF, SSBP2, STC1, STC2, STN1, STRN3, SULF1, SYBU, SYNGR3, SYT1, TAC1, TANC2, TBC1D9, TBX3,
TCIM, TECR, TFF1, TFF3, TFPI2, THBS1, TJP3, TLE2, TM7SF2, TMC5, TNNT1, TOM1L1, TOX3, TPBG, TPSB2, TPSG1, TRH, TRIB3, TRIM8, TSPAN1, TSPAN13, TST, TTC9, UCP2, UGCG,
VAV3, VCPIP1, VIPR1, WFDC2, XBP1, XYLT2, ZDHHC4, ZFHX3

Set: ERBB2 KO HUMAN GSE23988 SAMPLE 594
